# Nfia Deficiency mouse GSE4623 sample 666

Organism: Mus musculus
Source: Enrichr library Gene Perturbations from GEO
Set type: genes differentially expressed after knockdown, knockout, mutation or overexpression of the named gene
Resource: http://www.ncbi.nlm.nih.gov/geo/

Up-regulated or higher (361):
Pcsk1n, Wdr13, Rsph3b, Rab7, Spp1, Atp5f1a, Abhd16a, Calm2, Psmb7, Pfn2, Cul3, Nf2, C1qc, Anxa2, Stx7, Cox5b, BC094435, Zfp703, Sdhc, Ociad1, Sh3gl1, Eif1, Arih1, Nans, Apod,
Eif3d, Slc22a17, Ndufs3, Tmem119, Usp22, Rpl28, Apoe, Atp9a, Grina, Pbx3, Lsm8, Calm3, Rabac1, Flii, Syngr1, Necap1, Snrpd2, Arf1, Arnt2, Gsk3a, Nop10, Spin1, Add1, Ran, Ddit4,
Ywhaq, Rps26, Gm15772, Uba1, Wsb2, Pea15a, Nptn, Rac1, Phb2, Palm, Ubc, Tmsb10, Psmb2, Smdt1, Dynll2, Arl2bp, Stx12, Pkp4, Psmc2, Mest, Nfib, Pou3f3, Rpl13, Pld3, Mdh2,
Rpl21, Sox4, Tspyl4, Arpc3, Serpini1, Slc12a4, Aars1, 2410002F23Rik, Ndufv3, Smad1, Vamp2, Cnih2, Dpysl3, Glo1, Sparcl1, Tle5, Eef1a1, Ppia, Adprh, Reep5, Rps3a1, Dnm1, Eef2, Larp1, Prmt1,
St8sia2, Meg3, Ssr3, Ergic1, Ndufab1, Skp1, Rps27rt, Fasn, Wnt7b, Uqcrc1, Ptma, Papss1, Ndufs1, Atp5if1, Srsf11, Fkbp1a, Syt1, Cfl1, Rap1gds1, Dync1h1, Fbxo21, Samd10, Plxna2, Cd200, Ywhag,
Ctnnb1, Rps28, Bmp7, Evl, Slc32a1, Celf2, Kif5c, H2ac6, Trappc4, Apcdd1, Sst, Slc7a5, Cltc, Cldn5, Rps7, Zfp706, Gap43, Dnajc5, Kif1a, Tubb5, Park7, Map1lc3b, Cyc1, Pip5k1c, Tagln2,
Ywhah, Arxes2, Fyn, Brk1, Cacnb3, Map1lc3a, Atp13a2, Dennd5a, Pcbp4, Snap91, Pacsin1, Rpl5, Ergic3, Pkm, Hdac2, Acta1, Lgals1, Cirbp, App, Nicol1, Gnaz, Tspan5, Trim28, Tubb4a, Gng3,
Mapt, Rnf208, Arl4c, Gapdh, Sema6d, Kctd12, Tuba3b, Foxg1, Rbm3, Rps2, Tubb3-ps1, Psmd13, Jund, Bcar1, Smap1, Wdr6, Psmb6, Arhgdia, Bzw2, Ndufb8, Bsg, Hint1, Lmnb1, Map2, Dcn,
Eif3g, Sh3bp5, Spock2, Cpe, H19, Srm, Rnasek, Arid1a, Vbp1, Ap2m1, Ubqln2, Selenof, Ddah2, Ndn, Nell2, Mapk9, Hmgcs1, Cst3, Id2, Gm10221, Ap2b1, Ndfip1, BC031181, Thy1, Prkcsh,
Slc25a4, Cox7c, Nefl, Rps16-ps2, Lrrc58, Ubqln1, Pgam1, Ctps1, Psma6, Ctsl, Uqcrq, Ckb, Arf4, Smarca4, Rnf5, Fdps, Ube2v1, Ndrg4, 4833439L19Rik, Polr2m, Akr1a1, Gnai3, Pdhb, Ncbp2as2, Atp5mj,
Xist, Ebf3, Prrc1, Sox2, Snx3, Coro1c, Slc6a1, Actb, Ahcyl1, Col1a1, Fth1, Dab2ip, Ina, Pcdhga10, Sgip1, Gabrb3, Laptm4a, Man2c1, Cox6a1, Pafah1b1, Arhgap39, Dld, Pisd, U2af1, Raf1,
Erh, Mprip, Atp5f1c, Cyfip2, Nsf, Marcksl1, Ndufa9, Mlf2, Eid1, Ube2n, Rpl22l1, Cdk5r1, Agrn, Atxn10, Rnf14, Thrap3, Csnk1g2, Gspt1, Prkaca, Ppm1g, Sdhb, Sparc, Fkbp1b, Cox7b, Ubb,
Znrd2, Cul1, Tubb2a, Eif3c, Nrdc, H2az1, Rbm42, Apc, Rpl18, Rraga, Sult4a1, Rnf19b, Adgrl1, Rnd2, Pabpc1, Kdelr1, Prdx1, Sdhd, Atp5f1e, Gm3724, Aco2, Zic1, Eef1a2, Eif2s3x, Flot1,
Ehmt2, Lrrc59, Atp6v1g1, Coa3, Gtf2i, Banf1, Ncdn, Sptan1, Elob, Rrp7a, Ppp1cc, Pabpn1, Alg2, Atp5po, Ramp1, Basp1, Brox, Aldoa, Aatk, Ly6h, Clptm1l, Mrfap1, Slc6a9, Rps3, Rpl37a,
Ache, Ndufb9, Vps72, Gnas, Napa, H1f0, Olfm1, Prpf8, Myl12b, Stmn1, Syt11

Down-regulated or lower (239):
1110004F10Rik, 2610042L04Rik, Acbd6, Acly, AI314034, Akirin2, Alas2, Alk, Ankfy1, Arf5, Arfgap2, Arglu1, Arl6ip1, Arpc2, Atp6v0b, Atp6v0c, Atp6v0e2, Atp6v1e1, Atxn7l3b, BC026585, BC037034, Bdkrb1, Bex4, Bok, Bpnt2,
Carhsp1, Cbfb, Ccdc6, Ccng2, Cd24a, Cd99, Cd99l2, Cdh1, Cdh2, Copb2, Cops9, Crebbp, Cript, Crybb2, Csad, Csde1, Ctnnd1, Ctrb1, Cyp4b1, Dbi, Dcx, Ddx3y, Dnpep, Dpcd, Dstn,
Dynll1, Dynlt1a, Eif2s3y, Eif4a2, Elavl3, Erdr1x, Fabp5, Fabp7, Fdft1, Fignl1, Fkbp8, Ftl1-ps2, Rufy3, Gaa, Gabarap, Galnt1, Gdap1, Gm10709, Gm11353, Gm2889, Gm2897, Gm6570, Gnl1, Got2, Gpr12,
Gria2, Gstm2, Gstm5, Gstp1, H1f10, H2-T18, H3c11, H3f3a, Hba-a1, Hba-a2, Hba-ps3, Hbb-b1, Hbb-b2, Hdgf, Hgs, Hmgn1, Hnrnpa2b1, Hnrnpd, Hnrnph1, Hsbp1, Hsp90aa1, Hsp90b1, Hspd1, Htra2, Ift88,
Igf1r, Igf2, Immt, Inpp4a, Isca1, Kcnn1, Krr1, Krt86, Krtap13, Krtap5-1, Lmo4, LOC674800, Ly6c1, Lypla2, Maea, Map6, Mapk8, Marcks, Mcrip1, Med22, Med27, Mff, Mfge8, Mllt11, Morf4l2,
Mt2, Mag, Mycbp2, Mypop, Ncam1, Ndufa2, Ndufc1, Nnat, Nppa, Nr1h2, Nrep, Nudcd3, Or13j1, Paip2, Pcbp2, Pcdha12, Pde1b, Pgm2, Pim1, Pip4k2c, Pkia, Pla2g1b, Pnrc2, Pofut2, Polm,
Polr2a, Ppib, Ppp2r2b, Prepl, Psd, Psmc6, Ptgds, Ptger1, Ptms, Ptp4a1, Ptp4a2, Pum2, Rack1, Rad23b, Rae1, Rbbp4, Rbfox2, Rbm18, Rbm4b, Rbx1, Rgs14, Rhob, Rnf38, Rnf4, Rpl10a,
Rpl13a, Rpl23a, Rpl37, Rpl41, Rpl7, Rplp0, Rplp1, Rps11, Rps13, Rps15a, Rps17, Rps23, Rps24, Rps27a, Rps4x, Rps5, Rtn3, Rxrb, Scd2, Sec16a, Selenot, Sem1, Sft2d1, Shkbp1, Siah1b,
Sidt2, Six2, Slc25a25, Slc30a3, Snrp1c-ps2, Snrpb, Snrpg, Sod3, Sox11, Sprr2i, Sptbn1, Ssrp1, St8sia4, Stk40, Stom, Tbc1d10a, Tcf4, Tef, Timp1, Tmsb4x, Tomm70a, Top1, Tpt1, Tradd, Tuba1a,
Tuba1c, Tubb3, Txnrd3, U90926, Ubl5, Uqcc1, Usp34, Vps28, Wsb1, Xpr1, Ywhaz, Zfr2, Zmynd11, Zwint

Study: GSE4623
